# Microglial Sensome Genes Up-Regulated In Old Vs Young Microglia PMID24162652

Organism: Homo sapiens
Source: Enrichr library HDSigDB Human 2021
Set type: gene signatures collected for Huntington's disease research
Resource: https://www.hdinhd.org/

Genes (16):
- CD74 (CD74 molecule)
- FCGR3B (Fc gamma receptor IIIb)
- PILRB (paired immunoglobin like type 2 receptor beta)
- C5AR1 (complement C5a receptor 1)
- IFITM3 (interferon induced transmembrane protein 3)
- CD22 (CD22 molecule)
- TLR2 (toll like receptor 2)
- IFITM1 (interferon induced transmembrane protein 1)
- MYMK (myomaker, myoblast fusion factor)
- CCRL2 (C-C motif chemokine receptor like 2)
- LTF (lactotransferrin)
- SLC16A3 (solute carrier family 16 member 3)
- FCGR3A (Fc gamma receptor IIIa)
- CLEC7A (C-type lectin domain containing 7A)
- C3AR1 (complement C3a receptor 1)
- CD52 (CD52 molecule)

Study: PMID:24162652
